Organism: Homo sapiens
Source: Harmonizome dataset CM4AI KOLF21J CRISPRi Gene Perturbation Atlas
Set type: gene perturbation
Association: gene-gene perturbation associations by differential expression of gene A following perturbation of gene B
Measurement: gene expression by RNA-seq

Increased expression (247):
PLEKHG7, TSGA13, PCDHB4, PCDHB6, PEAR1, UMOD, DUSP10, PAX8, ARHGAP36, MYOM3, RFPL2, MUC6, FABP1, PRELP, SELPLG, ALB, NAPSA, NR1H4, USP26, GPR55, LIPH, SERPINA11, OR8A1, CELF6, NCKAP1L,
TNFRSF9, MS4A15, CHRNB3, STK31, SLC22A7, OR56A5, GAD2, GAD1, TLDC2, EMCN, BTBD16, BTBD19, CRYAA, KLLN, OVCH1, LCN15, MOGAT3, SLC28A3, UMODL1, LACTBL1, PON1, ATOH1, MYO1G, MRC1, CLEC14A,
FAM81B, PDILT, NHERF4, ADGRG3, SPIC, FIMP1, FMOD, FOXN4, SLC2A5, CYLC1, MYEOV, XKR3, MAGIX, TYROBP, HAO2, TMOD4, LOC124906010, LOC124903233, LOC124902436, SPAAR, TMEM238L, SMIM43, MINDY4B, NFILZ, CFAP157,
CCDC187, FAM228A, GATA1, C4orf50, CATSPER3, MEOX1, OR51B5, OLAH, IRF5, CLDN9, PCDHB13, LIPK, ATP13A5, CD300E, ULBP1, OR2AT4, TMCO2, PRG4, PABPC1L2A, TIMD4, STARD6, ABHD15, PIWIL1, PGC, C1orf162,
LRIT3, CYP3A4, ZNF99, TMEM52B, FEZF2, GLOD5, NOX1, FAM163A, WFDC8, ADAM7, SULT2A1, C11orf16, SPATA4, SLC6A13, ANKRD60, CRYBB3, DQX1, PCDHGB1, KCNF1, GAL3ST2, LRRC43, GFI1B, CH25H, RAD21L1, EFCAB3,
EHF, CBX8, COX6A2, RANBP3L, CPN2, ETV3L, LRRN4, CLEC18B, CNGB1, SRD5A2, BTG4, UPK1A, ART4, IP6K3, PIP, ITGA11, ENTPD3, C2CD4A, TEKT2, CER1, IGF1, ZNF843, ITGA8, SPATA9, CHIT1,
ART1, CPZ, AMER2, FZD1, LPAR5, NPAS4, TRPM1, PPP1R3G, MAGEA12, C5AR2, GRAPL, CARD9, CCDC166, TECRL, C11orf42, PLGLB2, TRPM8, GLT6D1, APOL6, KRT17, PLEKHS1, RORC, NRGN, ICAM5, LRRC74A,
PLD6, CPS1, SMAD9, CAMK1G, KLHL29, FBXW11, ABL1, BPNT2, AGBL5, CARM1, LANCL2, PRLR, MRPS25, STAT6, AKAP9, ABHD2, JPH2, TNS4, AADACL3, TGFB3, KLK5, CATSPER4, IL11RA, SAMD15, SP140,
SNX4, NOMO3, PTBP3, NHERF1, LAMA1, SLC16A3, WWOX, TBC1D32, FUT8, PDYN, LRRC45, EPOP, GTF2E1, ST6GALNAC6, ZNF575, LRRC8C, DELE1, HECTD2, KLHL12, GFOD1, PPP1R3C, UPF3B, POGZ, SPEN, LIMK2,
FAM149B1, RPS2, ZNF433, GLRX, GGA3, ZNF624, ARMCX6, BARX1, FHL1, CNOT12, GNG11, HROB, CDH9, BCS1L, TUBB6, ZNF383, RND3, CDH7, ABCC6, CSF2RA, LSMEM1, GRIP2

Decreased expression (120):
COL11A2, IGFBP5, RGS11, PCDHB9, OR2A7, TTK, ENTR1, LRTM3, ARSI, KCNIP3, CHRNB4, LEP, ASCL2, GREP1, CSP2, LANCL3, KCNH1, UBE2U, SFXN3, SLC25A41, C1QL2, REC114, GGACT, CLDN5, IFIT2,
ACOT6, GJA5, DEFB131B, SLC25A45, SPMAP1, BRDT, BTNL9, APBB1IP, CA5A, MDGA1, CALR3, SERPINB4, LRRC32, IGSF6, ZNF365, CYP4X1, ELAPOR1, TCF15, PPP1R9B, GABRQ, ZBTB47, KIAA1549L, PIR, UBLCP1, BCL7A,
SSH1, CYB5R2, KCNQ1, TAPT1, POP5, PHACTR4, IPO13, PSMA6, KHDRBS1, KCNJ11, LOC124902694, EFCAB8, INSYN2B, CBLN1, RUNDC3B, TTYH2, MARCHF10, PAIP1, METTL25, C1QTNF12, AGER, NPM1, SMS, ZNF606, RNF10,
CCDC106, TTLL5, TBCEL, DZANK1, EPAS1, TRNT1, ATP11C, LSM8, SLC39A9, PRPH2, FAM110D, MFSD6L, GRK7, SLC22A1, LYSMD2, CIC, ARK2N, SPPL2B, SPRYD7, SLC25A17, CNNM3, COL16A1, POGLUT1, IL6ST, TOR1AIP1,
MCTP1, TMEM138, MBNL2, ADIPOR1, PRDM4, OCRL, PLAUR, GTPBP10, QRSL1, PPDPF, CLSTN2, AMOTL2, CDC25C, PARP9, MYC, PIGU, WDR48, SRSF9, CRKL, CRYM

Gene list: TERF2IP
telomeric repeat binding factor 2, interacting protein. The gene encodes a protein that is part of a complex involved in telomere length regulation. Pseudogenes are present on chromosomes 5 and 22. [provided by RefSeq, Apr 2010] (NCBI Entrez Gene Database, 54386)
